sotalol-7338
Homo sapiens, Harmonizome dataset CMAP Signatures of Differentially Expressed Genes for Small Molecules

Set type: small molecule perturbation
Association: gene-small molecule associations by differential expression of gene following small molecule perturbation
Measurement: gene expression by microarray

Increased expression (99):
- GOLGA2 (golgin A2)
- FNDC3A (fibronectin type III domain containing 3A)
- GPR157 (G protein-coupled receptor 157)
- R3HDM1 (R3H domain containing 1)
- FCF1 (FCF1 rRNA-processing protein)
- FLCN (folliculin)
- RASA3 (RAS p21 protein activator 3)
- SNCA (synuclein alpha)
- COX5B (cytochrome c oxidase subunit 5B)
- SMAD1 (SMAD family member 1)
- DEPDC5 (DEP domain containing 5, GATOR1 subcomplex subunit)
- RBM19 (RNA binding motif protein 19)
- FZD7 (frizzled class receptor 7)
- UPK3A (uroplakin 3A)
- CBL (Cbl proto-oncogene)
- STAM2 (signal transducing adaptor molecule 2)
- GRIK5 (glutamate ionotropic receptor kainate type subunit 5)
- TNK1 (tyrosine kinase non receptor 1)
- FGD1 (FYVE, RhoGEF and PH domain containing 1)
- UBE2I (ubiquitin conjugating enzyme E2 I)
- COL5A1 (collagen type V alpha 1 chain)
- CLBA1 (clathrin binding box of aftiphilin containing 1)
- CFLAR (CASP8 and FADD like apoptosis regulator)
- PRELID3A (PRELI domain containing 3A)
- TIMELESS (timeless circadian regulator)
- UTRN (utrophin)
- PLPP3 (phospholipid phosphatase 3)
- CAMK2G (calcium/calmodulin dependent protein kinase II gamma)
- ADAP1 (ArfGAP with dual PH domains 1)
- TOP3A (DNA topoisomerase III alpha)
- NF1 (neurofibromin 1)
- POFUT1 (protein O-fucosyltransferase 1)
- KIF1A (kinesin family member 1A)
- ACTR3B (actin related protein 3B)
- SSPN (sarcospan)
- UBXN1 (UBX domain protein 1)
- SMG1 (SMG1 nonsense mediated mRNA decay associated PI3K related kinase)
- TRIM3 (tripartite motif containing 3)
- SBF1 (SET binding factor 1)
- THBD (thrombomodulin)
- USP24 (ubiquitin specific peptidase 24)
- POPDC3 (popeye domain cAMP effector 3)
- UBE3A (ubiquitin protein ligase E3A)
- SEC24D (SEC24 homolog D, COPII component)
- DENND2B (DENN domain containing 2B)
- AMFR (autocrine motility factor receptor)
- POLR1HASP (POLR1H antisense, pseudogene)
- TAOK2 (TAO kinase 2)
- PDK3 (pyruvate dehydrogenase kinase 3)
- PACS1 (phosphofurin acidic cluster sorting protein 1)
- DVL2 (dishevelled segment polarity protein 2)
- FAM120C (family with sequence similarity 120 member C)
- DYRK3 (dual specificity tyrosine phosphorylation regulated kinase 3)
- CTNS (cystinosin, lysosomal cystine transporter)
- ZNF34 (zinc finger protein 34)
- TADA3 (transcriptional adaptor 3)
- N4BP2L2 (NEDD4 binding protein 2 like 2)
- TAPBP (TAP binding protein)
- OTULINL (OTU deubiquitinase with linear linkage specificity like)
- DST (dystonin)
- LONRF3 (LON peptidase N-terminal domain and ring finger 3)
- SLC16A10 (solute carrier family 16 member 10)
- ZNF821 (zinc finger protein 821)
- GRK3 (G protein-coupled receptor kinase 3)
- NEUROD4 (neuronal differentiation 4)
- HSPA1L (heat shock protein family A (Hsp70) member 1 like)
- SLC35D1 (solute carrier family 35 member D1)
- TTBK2 (tau tubulin kinase 2)
- FXR2 (FMR1 autosomal homolog 2)
- BMP5 (bone morphogenetic protein 5)
- ANKRD2 (ankyrin repeat domain 2)
- ZMIZ2 (zinc finger MIZ-type containing 2)
- TRPC1 (transient receptor potential cation channel subfamily C member 1)
- PCNX4 (pecanex 4)
- VPS13A (vacuolar protein sorting 13 homolog A)
- VDAC3 (voltage dependent anion channel 3)
- PVR (PVR cell adhesion molecule)
- ATAT1 (alpha tubulin acetyltransferase 1)
- ZZEF1 (zinc finger ZZ-type and EF-hand domain containing 1)
- KDM5A (lysine demethylase 5A)
- ITGB4 (integrin subunit beta 4)
- VPS50 (VPS50 subunit of EARP/GARPII complex)
- ZNF492 (zinc finger protein 492)
- RAD23B (RAD23 nucleotide excision repair protein B)
- HPS4 (HPS4 biogenesis of lysosomal organelles complex 3 subunit 2)
- ATF7IP (activating transcription factor 7 interacting protein)
- CFAP44 (cilia and flagella associated protein 44)
- ZNF668 (zinc finger protein 668)
- MMP16 (matrix metallopeptidase 16)
- IFNA14 (interferon alpha 14)
- GMEB1 (glucocorticoid modulatory element binding protein 1)
- ATXN2L (ataxin 2 like)
- NR2E3 (nuclear receptor subfamily 2 group E member 3)
- TAF6L (TATA-box binding protein associated factor 6 like)
- CEP72 (centrosomal protein 72)
- LGALS4 (galectin 4)
- HMGN5 (high mobility group nucleosome binding domain 5)
- S100A8 (S100 calcium binding protein A8)
- SFI1 (SFI1 centrin binding protein)

Decreased expression (98):
ADCY7, AFAP1, AHDC1, ANO10, ARMC6, ASH1L, C1orf35, CA11, CBX7, CCZ1B, CENPQ, CHML, CIDEC, CLCF1, CLDN15, CLSTN2, CNGB3, CRYBB2P1, CTNNBIP1, DAPP1, DNALI1, DYNC2H1, DYSF, EFHD2, EMSY,
ESRP2, EXD3, F3, FAM50B, FLJ22184, FRS2, FXN, GBP2, GFPT2, GPC3, GPX2, GRB7, GSTCD, GSTT1, GYS1, H3C2, H4C4, HTR1E, IFI6, IFNAR1, IFT81, IL17RA, INAVA, INTS11, IRF2BP1,
JUNB, KCNF1, KDM5C, KLF3, KMT5A, LIN7A, LINS1, LRIG1, LYPLA2P1, LZTS3, MACF1, MAPK8, MAST3, MATK, MCC, MED15, MUL1, NEK11, NPFFR1, NPY5R, NUP62CL, OLFML2A, OR7E156P, OXTR, PCSK7,
PLCXD1, PLEKHO1, RAB3A, RAPGEFL1, S100A4, SEMA4D, SERTAD3, SLC38A10, SND1-IT1, SPAG4, SPIDR, TAF4B, TAOK1, TMEM51, TMEM53, TOP6BL, TRIM25, UBE2O, ULBP2, USP5, VASH1, VIM, WDR91
